# MYC KD HUMAN GSE5823 CREEDSID GENE 2075 DOWN

Organism: Homo sapiens
Source: ChEA3 benchmark signatures
Content: genes that go down after a single transcription factor is knocked out, knocked down or overexpressed (GEO study)

Genes (320):
AACS, ABCC10, ACHE, ACP5, ACTL6B, ADAM1A, ADCK1, ADGRG4, AGTR1, ALDH16A1, ANKRD29, ANKS4B, APCDD1L, APOB, APOBEC3C, ARNT, ASF1B, ATG4B, ATP2B1-AS1, ATP6V1E2, ATP7A, ATRN, AZGP1P1, BDH1, BEND3,
BEST2, BFSP2, BOLL, BTBD1, BTG2-DT, C1QTNF9, C8A, CA4, CABLES2, CALML3, CAPN11, CASP3, CCNT2-AS1, CD53, CD81, CDK18, CELA2A, CFHR4, CLASRP, CLC, CLEC14A, CLN8, CNDP1, CNIH3, CNTN3,
COL17A1, COMMD4, COQ10A, COQ8A, CPA4, CPEB1, CRADD, CSTA, CTDP1, CTIF, CTNNBL1, CWC15, CYP2F1, CYP7A1, CYYR1, DDRGK1, DDX3Y, DEFA3, DEFB106A, DERA, DIDO1, DOC2B, DPP3, DYNC1I1, ECM1,
ECM2, EFHD1, EFNB3, EIF2AK1, EMC2, ENOPH1, ENPP6, ERI1, ESX1, FABP7, FAM222A-AS1, FAM230C, FAM24A, FAM78A, FBXL5, FDFT1, FGB, FGFBP1, FGFRL1, FHOD3, FITM1, FKBP7, FOXD2-AS1, FOXJ3, FOXN3,
FRAT2, FTSJ3, GAGE12I, GAPDHS, GC, GFOD1, GHSR, GJA4, GJA9, GLG1, GLYATL2, GNL3L, GPC4, GPR174, GSC2, GUCY1A2, GUSBP4, GYS2, HAUS3, HCG9, HCK, HERC4, HOXD8, HSPA5, IAH1,
ICAM3, IGFL2, IL10RA, IL17A, IL17F, ING5, INHBC, INPP4B, ISLR2, ITIH2, KCND3, KCNJ8, KCNK4, KCTD1, KLRG1, KRABD2, KRT32, KRTAP4-11, LACTB, LAMA2, LEP, LIMA1, LINC00205, LINC00641, LINC00668,
LRAT, LRRC69, LSM11, LY6G6F, MAP3K15, MAP3K7CL, MAP3K8, MAP4, MAX, MC4R, MCM3, MED27, MED8, MGAT4C, MIR7-3HG, MMP23B, MMP24OS, MND1, MNDA, MOGAT2, MRPL45P2, MRPL51, MRPS2, MRPS21, MSMB,
MSTN, MSTO1, MTFR2, MTMR4, MX2, MYORG, NADK2, NCF1, NDUFA8, NDUFA9, NDUFV2, NEFM, NEURL1B, NKAPL, NKRF, NMB, NMUR1, NOTCH2NLA, NRIP2, NSRP1, NT5C3B, NUDCD1, NUDT9P1, NUMA1, OASL,
OOEP, OR51B6, OR51I2, OR5I1, ORC1, OVOL2, P4HTM, PART1, PAX8-AS1, PCAT6, PDCD4-AS1, PDGFRB, PHF2, PIP5KL1, PKD1, PLK3, PNMA3, POLL, PRAMEF12, PRODH, PRR22, PRRC2C, PRSS2, PRSS50, PRTFDC1,
PSCA, PSPH, PTGER4, PTPRN, PYCARD, RAD51, RAD51AP1, RAX2, RBM19, RCC2, RFX2, RIPPLY3, RNF2, RPS17, RPSA, SAP30, SCARB1, SCO1, SCRN1, SECTM1, SERPINA3, SERPINB11, SERPINB3, SFRP1, SGCA,
SGCE, SGIP1, SH3BGRL2, SHE, SIL1, SKIL, SLC25A10, SLC30A2, SLC35E3, SLC46A1, SMKR1, SNX20, SOX18, SPATA17, SPCS1, SPTBN5, SQOR, SSTR1, STAG3, SUCLG2, TAF1, TAF9B, TAL2, TBC1D16, TBC1D23,
TBX5, TCF4, TCP10L, TENM2, TGFA, TKTL2, TLX3, TMC2, TMEM161A, TMEM163, TMEM255B, TMEM67, TRAV12-2, TRPM6, TSPOAP1, TTC21B, TTI2, TTYH2, TUG1, TUT1, USP27X, USP39, USP51, USP54, VCY,
VIRMA, WDR73, WDR83OS, WFDC21P, WTIP, WWC2-AS2, WWTR1-AS1, YWHAB, ZBTB34, ZBTB48, ZFYVE28, ZKSCAN2, ZMYM1, ZNF541, ZNF558, ZNF649, ZNF99, ZNG1F, ZNRF2, ZYG11A
